Organism: Homo sapiens
Source: Enrichr library LINCS L1000 Chem Pert
Set type: genes differentially expressed after treatment with a drug or compound
Resource: https://clue.io/

Up-regulated or higher (49):
- ACSL1 (acyl-CoA synthetase long chain family member 1)
- ARID5B (AT-rich interaction domain 5B)
- AZGP1 (alpha-2-glycoprotein 1, zinc-binding)
- BACE2 (beta-secretase 2)
- BIN1 (bridging integrator 1)
- CDKN1C (cyclin dependent kinase inhibitor 1C)
- CEP57 (centrosomal protein 57)
- CHI3L1 (chitinase 3 like 1)
- COL14A1 (collagen type XIV alpha 1 chain)
- DUSP10 (dual specificity phosphatase 10)
- EFEMP1 (EGF-like fibulin extracellular matrix protein 1)
- EPAS1 (endothelial PAS domain protein 1)
- FGFR3 (fibroblast growth factor receptor 3)
- FOSB (FosB proto-oncogene, AP-1 transcription factor subunit)
- GATA3 (GATA binding protein 3)
- GPR137B (G protein-coupled receptor 137B)
- GULP1 (GULP PTB domain containing engulfment adaptor 1)
- HBP1 (HMG-box transcription factor 1)
- ICAM1 (intercellular adhesion molecule 1)
- IGF1 (insulin like growth factor 1)
- IGF1R (insulin like growth factor 1 receptor)
- IL1B (interleukin 1 beta)
- IL6 (interleukin 6)
- IRS2 (insulin receptor substrate 2)
- KLF2 (KLF transcription factor 2)
- KLHL21 (kelch like family member 21)
- LXN (latexin)
- MAF (MAF bZIP transcription factor)
- MAFF (MAF bZIP transcription factor F)
- MDFIC (MyoD family inhibitor domain containing)
- MET (MET proto-oncogene, receptor tyrosine kinase)
- MMP3 (matrix metallopeptidase 3)
- MYB (MYB proto-oncogene, transcription factor)
- NFIB (nuclear factor I B)
- NIBAN1 (niban apoptosis regulator 1)
- PDE4B (phosphodiesterase 4B)
- PTGS2 (prostaglandin-endoperoxide synthase 2)
- SLC38A1 (solute carrier family 38 member 1)
- SOD2 (superoxide dismutase 2)
- TBX3 (T-box transcription factor 3)
- TFF1 (trefoil factor 1)
- TM4SF1 (transmembrane 4 L six family member 1)
- TNFAIP3 (TNF alpha induced protein 3)
- TNFAIP6 (TNF alpha induced protein 6)
- TOB1 (transducer of ERBB2, 1)
- TPBG (trophoblast glycoprotein)
- TRPS1 (transcriptional repressor GATA binding 1)
- TSC22D3 (TSC22 domain family member 3)
- WIF1 (Wnt inhibitory factor 1)

Down-regulated or lower (38):
- A2M (alpha-2-macroglobulin)
- AEBP1 (AE binding protein 1)
- AKR1C3 (aldo-keto reductase family 1 member C3)
- CDC25A (cell division cycle 25A)
- CFI (complement factor I)
- CHST15 (carbohydrate sulfotransferase 15)
- CLTB (clathrin light chain B)
- COL3A1 (collagen type III alpha 1 chain)
- CP (ceruloplasmin)
- CSTA (cystatin A)
- DDIT4 (DNA damage inducible transcript 4)
- ECM1 (extracellular matrix protein 1)
- GNAS (GNAS complex locus)
- HOXA10 (homeobox A10)
- ID1 (inhibitor of DNA binding 1)
- KRT13 (keratin 13)
- KRT5 (keratin 5)
- LEF1 (lymphoid enhancer binding factor 1)
- MAGEA3 (MAGE family member A3)
- MAGEA6 (MAGE family member A6)
- MSX1 (msh homeobox 1)
- NGRN (neugrin, neurite outgrowth associated)
- NXT1 (nuclear transport factor 2 like export factor 1)
- PI3 (peptidase inhibitor 3)
- PLAC8 (placenta associated 8)
- PRAME (PRAME nuclear receptor transcriptional regulator)
- PRKAR2B (protein kinase cAMP-dependent type II regulatory subunit beta)
- S100A7 (S100 calcium binding protein A7)
- S100A8 (S100 calcium binding protein A8)
- S100A9 (S100 calcium binding protein A9)
- SCGB2A1 (secretoglobin family 2A member 1)
- SDC1 (syndecan 1)
- SEL1L3 (SEL1L family member 3)
- SERPINA5 (serpin family A member 5)
- SLPI (secretory leukocyte peptidase inhibitor)
- SPINK5 (serine peptidase inhibitor Kazal type 5)
- TF (transferrin)
- YTHDF1 (YTH N6-methyladenosine RNA binding protein F1)

Gene set: LJP006 HME1 3H-OSI-027-3.33
